Organism: Homo sapiens
Source: Harmonizome dataset LINCS L1000 CMAP CRISPR Knockout Consensus Signatures
Set type: gene perturbation
Association: gene-gene associations by differential expression of gene A following perturbation of gene B
Measurement: gene expression by L1000 assay

Increased expression (250):
S100P, S100A9, CXCL8, CA2, S100A8, LTF, MMP9, TCN1, LCN2, SLPI, TPM4, RGCC, ANXA3, TNFAIP3, SERPINB1, JMJD6, AQP3, ELANE, CXCL1, PI3, MNDA, SGK1, CSTA, HBD, SLC2A3,
KRT23, LXN, F2RL1, CTSS, LYZ, CST7, ISG20, CAMK2N1, CLC, CDKN1A, MPO, CD9, SPRR3, PLAUR, KRT13, MAP7, NR4A2, S100A12, ENC1, IL32, TFRC, CD59, MAFF, SIK1, GZMA,
HSPA8, SAT1, MS4A3, ATF3, FXYD3, HBEGF, MAP1LC3B, ALOX5AP, FCGBP, C5AR1, STOM, PHLDA1, SLC2A1, CD3D, DEFA4, COTL1, TSPAN1, RBM34, SELENOT, YPEL5, STK17A, RUNX1, GZMK, ADM, DNAJB9,
VAMP8, ZNF91, TGFBR2, RAB11FIP1, CITED2, RASGRP1, SOD2, SERPINA3, KRT19, RGS10, ID2, MMP10, CNTN1, RAB9A, PALLD, BIK, CEACAM8, CKS2, SLC4A1, SPRY2, BCL2A1, CYBA, SERPINB5, RSL1D1, ID3,
IL1R2, XIC, GRAMD2B, EZR, CRK, CEACAM6, ABLIM1, TUBB2A, PMAIP1, PLK2, PRTN3, BEX4, LITAF, KIF5C, NMD3, FPR1, TCL1A, MCL1, ELL2, GPSM3, KLF9, CD14, RHOB, IL6ST, PTBP3,
PFKFB3, ADAM28, BLVRB, GNLY, REEP5, HSP90AA1, TBC1D8, BPGM, HSPA2, RARRES1, HTRA1, CRISP3, ANXA2, ANXA2P2, EVI2A, ARHGEF3, PLEK2, HIGD1A, DHRS3, KLF6, HSPE1, AUTS2, ASXL2, MARCKS, MUC5AC,
BID, SNCA, DRC9, CNOT4, HP, BTG1, JOSD1, PPBP, CARMIL1, TMPRSS4, KLK10, CHST15, LYPD3, NIP7, CD8A, GUCY2C, LY6D, TFF1, SLC44A4, IDI1, LTB, MMP8, CD55, HACD3, CD74,
FCN1, PXDN, DHRS2, CAMP, DNAJA1, F3, LEF1, COG7, PSCA, FTH1, PTPRK, YIPF5, COBL, FYB1, RIPK2, GNA13, PLBD1, TGIF1, CAST, CD52, DSE, ADAM10, SLC7A7, BASP1, ZMAT3,
UGCG, ZNF394, ZYX, RNASET2, GABRP, AMPD3, P2RX5, HSPA4L, NCK1, GABARAPL2, MVP, PTPRE, CYB5R1, AK1, MGAT4A, AKAP12, GTPBP8, B3GNT2, PEG3, FAM107A, SERPINA1, SLC12A2, PAX5, FCER1G, THBD,
ZNF331, PLP1, CD69, OSER1, PRF1, TARP, PCNA, ARG1, PNO1, AHSP, NOLC1, ETHE1, RCHY1, GALNT3, SERPINB3, FOXC1, PPP1R15A, MMP12, EAPP, PRG2, SKAP2, HSPH1, GZMB, TOB1, TPD52L1

Decreased expression (248):
GAPDH GNAS RPS4Y1 SFTPA2 FASN SFTPB EIF1AY KDM5D SCGB1D2 PCP4 LMO3 JCHAIN IGF1 PTP4A3 CDC42EP3 EFR3A ASPN PTN CXCL14 TPSAB1 CD320 REG3A MYH11 ADGRF5 DPT
APLP2 SPARC LSM5 LUM PFKL SCGB2A2 GGCT TFPI2 SFTPC SUV39H1 DEGS1 NKX2-1 SCN3A PLN CASP10 LGR5 AQP1 TFPI SPOCK1 SLC25A1 NID1 TSPAN4 IGFBP5 GGT1 COL3A1
DAPK1 PDGFRL DPYSL3 DCLK1 PTGIS VTCN1 APOD FGG ARHGEF40 ACAT1 GOLGA8H RBPMS VIM GLB1L2 HMGCS1 RGS5 LOC283683 AKR7A2 FOXM1 LMOD1 DPYD AKR1C1 SLCO1B3 AOC3 PCK1
PNOC DCN FBLN1 PDGFRA LGR4 AKT3 ADH1B ALDH3A2 PLA1A PRKAR1A BCHE AKR1C2 POSTN ARHGAP29 THY1 PTH2R UCHL1 COL14A1 SCRIB GUSB SPAG16 ADAMTS5 CCDC92 KCNJ16 P4HTM
COL6A2 E2F2 IGFBP6 SLC38A10 EPS8 CAMK1 SPINK2 GSPT2 BRCA1 IGF2BP3 SLC37A4 COL15A1 ACAD8 EML3 TKTL1 SLIT2 SLC47A1 TIMP3 SNX11 OGFOD3 PBLD TMX4 PENK FARP1 ZBTB18
ENO1 ALDH1A2 PLD3 FBLN2 GNG11 AKR7A3 VKORC1 TECR EPB41L3 CPSF1 ZW10 SRPX FGB VCAN CD200 GGTLC1 OGN BAD DACH1 MAOA SPINK1 AKAP8L CDK5RAP3 ZNF589 CES1
AMACR STON1 ANKRD10 DDAH1 RNF43 ITGA7 APOLD1 PDGFC LDOC1 NUP85 BOP1 LGSN MPHOSPH9 SOD3 FGL1 PBX3 NELFB TENM1 KIF18B CCL23 COL9A2 CIT TJP2 NFIB TACC3
TTI1 ASRGL1 ATP6V0E2 A2M FAM120A HAND2-AS1 PRKDC SLC29A1 CLK2 ATP5F1D VARS1 SQLE GULP1 SUOX AGPAT2 FABP1 COL9A1 PLAAT3 SLCO3A1 DDX11 ESPL1 EI24 TIMP1 EGFL6 VEGFD
CHEK2 SIDT2 SHMT1 PHLDB1 IL13RA2 ZNF318 NCAPD3 SLC17A3 FIS1 CASP2 CPS1 MXRA5 ZNF217 SLC2A4RG GUCY1A1 DDX3Y NEK3 USP32P2 NIPSNAP2 FRZB CLEC3B LECT2 RNFT2 RXRA TSPAN7
PCOLCE2 INTS1 MEIS2 CBX3 C4BPA GRB14 AKAP1 TTTY15 IARS2 CHKB CRHBP HPN NCOA2 ZNF512B ENPP2 SKIC2 NECTIN3 GYG2 TNFRSF17 MRPS2 SOX11 USP9Y ITIH5

Gene list: UBE2D3
ubiquitin-conjugating enzyme E2D 3. The modification of proteins with ubiquitin is an important cellular mechanism for targeting abnormal or short-lived proteins for degradation. Ubiquitination involves at least three classes of enzymes: ubiquitin-activating enzymes, or E1s, ubiquitin-conjugating enzymes, or E2s, and ubiquitin-protein ligases, or E3s. This gene encodes a member of the E2 ubiquitin-conjugating enzyme family. This enzyme functions in the ubiquitination of the tumor-suppressor protein p53, which is induced by an E3 ubiquitin-protein ligase. Multiple spliced transcript variants have been found for this gene, but the full-length nature of some variants has not been determined. [provided by RefSeq, Jul 2008] (NCBI Entrez Gene Database, 7323)
Link: https://ncbi.nlm.nih.gov/gene/7323
